Set: AZD1390_NCI-H2030
Species: Homo sapiens
Database: Harmonizome dataset Tahoe Therapeutics Tahoe 100M Perturbation Atlas
Description: AZD1390 perturbation in NCI-H2030 cell line (Tahoe Therapeutics)
Set type: drug perturbation
Association: gene-drug perturbation associations by differential expression of gene following drug perturbation
Measurement: gene expression by RNA-seq

Increased expression (100):
- PDE4D (phosphodiesterase 4D)
- GRAMD1B (GRAM domain containing 1B)
- THSD4 (thrombospondin type 1 domain containing 4)
- PITPNC1 (phosphatidylinositol transfer protein cytoplasmic 1)
- DOCK4 (dedicator of cytokinesis 4)
- TM4SF1 (transmembrane 4 L six family member 1)
- SVIL (supervillin)
- MCL1 (MCL1 apoptosis regulator, BCL2 family member)
- SAMD4A (sterile alpha motif domain containing 4A)
- MAML3 (mastermind like transcriptional coactivator 3)
- VPS13B (vacuolar protein sorting 13 homolog B)
- SMOC1 (SPARC related modular calcium binding 1)
- CMIP (c-Maf inducing protein)
- DOCK5 (dedicator of cytokinesis 5)
- SIPA1L1 (signal induced proliferation associated 1 like 1)
- DYNC1H1 (dynein cytoplasmic 1 heavy chain 1)
- GLIS3 (GLIS family zinc finger 3)
- DST (dystonin)
- GBE1 (1,4-alpha-glucan branching enzyme 1)
- HIVEP2 (HIVEP zinc finger 2)
- PTPRM (protein tyrosine phosphatase receptor type M)
- SRGAP1 (SLIT-ROBO Rho GTPase activating protein 1)
- PM20D1 (peptidase M20 domain containing 1)
- ITGA2 (integrin subunit alpha 2)
- ZSWIM6 (zinc finger SWIM-type containing 6)
- SHANK2 (SH3 and multiple ankyrin repeat domains 2)
- MACF1 (microtubule actin crosslinking factor 1)
- ROBO2 (roundabout guidance receptor 2)
- CSGALNACT1 (chondroitin sulfate N-acetylgalactosaminyltransferase 1)
- USP34 (ubiquitin specific peptidase 34)
- EXT1 (exostosin glycosyltransferase 1)
- AGAP1 (ArfGAP with GTPase domain, ankyrin repeat and PH domain 1)
- ERRFI1 (ERBB receptor feedback inhibitor 1)
- NFAT5 (nuclear factor of activated T cells 5)
- UTRN (utrophin)
- HSPA8 (heat shock protein family A (Hsp70) member 8)
- ASPH (aspartate beta-hydroxylase)
- FAM107B (family with sequence similarity 107 member B)
- TRIO (trio Rho guanine nucleotide exchange factor)
- KYNU (kynureninase)
- EXOC6B (exocyst complex component 6B)
- ASAP1 (ArfGAP with SH3 domain, ankyrin repeat and PH domain 1)
- RERE (arginine-glutamic acid dipeptide repeats)
- PLOD2 (procollagen-lysine,2-oxoglutarate 5-dioxygenase 2)
- EEF2 (eukaryotic translation elongation factor 2)
- BICC1 (BicC family RNA binding protein 1)
- ABL2 (ABL proto-oncogene 2, non-receptor tyrosine kinase)
- ARID1B (AT-rich interaction domain 1B)
- EGFR (epidermal growth factor receptor)
- ASAP2 (ArfGAP with SH3 domain, ankyrin repeat and PH domain 2)
- RPL4 (ribosomal protein L4)
- SEMA3C (semaphorin 3C)
- FNDC3B (fibronectin type III domain containing 3B)
- DOCK1 (dedicator of cytokinesis 1)
- FLNB (filamin B)
- CUX1 (cut like homeobox 1)
- ATP11A (ATPase phospholipid transporting 11A)
- UBASH3B (ubiquitin associated and SH3 domain containing B)
- ARHGEF28 (Rho guanine nucleotide exchange factor 28)
- SLC35F3 (solute carrier family 35 member F3)
- AHNAK (AHNAK nucleoprotein)
- TTC28 (tetratricopeptide repeat domain 28)
- FOXP1 (forkhead box P1)
- SMYD3 (SET and MYND domain containing 3)
- GPRC5A (G protein-coupled receptor class C group 5 member A)
- SPIDR (scaffold protein involved in DNA repair)
- EIF4G3 (eukaryotic translation initiation factor 4 gamma 3)
- TRAPPC9 (trafficking protein particle complex subunit 9)
- BTBD9 (BTB domain containing 9)
- CRIM1 (cysteine rich transmembrane BMP regulator 1)
- FTO (FTO alpha-ketoglutarate dependent dioxygenase)
- IMMP2L (inner mitochondrial membrane peptidase subunit 2)
- RPTOR (regulatory associated protein of MTOR complex 1)
- KDM3B (lysine demethylase 3B)
- UBR3 (ubiquitin protein ligase E3 component n-recognin 3)
- ATXN1 (ataxin 1)
- NHS (NHS actin remodeling regulator)
- PCNX1 (pecanex 1)
- PARD3B (par-3 family cell polarity regulator beta)
- RALGAPA1 (Ral GTPase activating protein catalytic subunit alpha 1)
- BAZ2B (bromodomain adjacent to zinc finger domain 2B)
- SLC38A2 (solute carrier family 38 member 2)
- BMP6 (bone morphogenetic protein 6)
- ZFHX3 (zinc finger homeobox 3)
- BPTF (bromodomain PHD finger transcription factor)
- PHLDB2 (pleckstrin homology like domain family B member 2)
- MYO9A (myosin IXA)
- PPP6R3 (protein phosphatase 6 regulatory subunit 3)
- PATJ (PATJ crumbs cell polarity complex component)
- PMEPA1 (prostate transmembrane protein, androgen induced 1)
- ZNF638 (zinc finger protein 638)
- EPG5 (ectopic P-granules 5 autophagy tethering factor)
- SFPQ (splicing factor proline and glutamine rich)
- CNKSR3 (CNKSR family member 3)
- CCDC91 (coiled-coil domain containing 91)
- LRRC23 (leucine rich repeat containing 23)
- FLNA (filamin A)
- CTIF (cap binding complex dependent translation initiation factor)
- NABP1 (nucleic acid binding protein 1)
- NF1 (neurofibromin 1)

Decreased expression (100):
MT2A, TMSB10, FTL, HSP90AA1, GAPDH, CYP1B1, FTH1, VIM, ERO1A, S100A6, RPL19, EIF1, RBM25, NQO1, PFN1, FGB, IER3, HSP90B1, RPL23, RPS4Y1, RPLP1, KTN1, HLA-B, LOC102724023, TXNRD1,
PDIA3, MT1X, S100A10, B2M, P4HB, COXFA4L3, RPS8, PSMA7, NAMPT, IGF2, SERF2, SRGN, ATP5F1E, LDHA, BASP1, HSPA5, RPL36, STC2, HLA-A, TPM4, RPS19, RPL35A, COPA, TPI1, NOP58,
LMNA, NUCKS1, S100A11, IGFBP4, RPL11, RPS21, AKAP12, RPS3, KPNB1, CALR, IL6, RPL8, CCNL1, TFG, ENO1, SEPTIN7, RPL37, UGCG, UQCRB, MAP1LC3B, COX4I1, RPS12, USP37, STAT3, RASSF8,
CALM1, RPL26, TOP2A, HIBADH, TRA2A, PDIA6, MYL12B, HDGF, TPT1, HSPB1, RPS6, LGALS1, ATP5F1B, TAX1BP1, YY1, ASTN2, RPL36AL, EDIL3, SLC25A5, RPS23, PFDN2, RPS5, NCEH1, MARCKS, RPL30
